A549 PCI-34051 10NM 24H
Homo sapiens, Enrichr library Sciplex Drug Perturbation Signatures 2025

Set type: genes differentially expressed after treatment with a drug or compound
Resource: https://jaspar.elixir.no/

Up-regulated or higher (500):
ABCC1, ABCC3, ABCF2, ABI2, ABTB2, ABTB3, ACOT7, ACTN4, ACTR2, ADAM17, ADGRL1, ADRA1B, AFTPH, AGGF1, AHCYL1, AHI1, AHR, AIFM1, AK1, AKR1B1, AKR1B10, AKR1C1, AKR1C3, ALDH3A1, ALDH7A1,
ALG13, ALKBH1, AMOTL1, ANAPC11, ANKRD11, ANKRD13C, ANKRD27, ANKRD28, ANKRD33B, ANKS1B, ANP32A, ANXA1, ANXA2, AP2S1, AP3D1, APBB2, APP, APRT, ARHGAP11B, ARHGAP18, ARHGEF10L, ARL4C, ARPC5, ASCC1, ATAD1,
ATL2, ATP11C, ATP1B1, ATP5F1D, ATP6V1E2, ATP9B, ATRAID, ATRN, ATXN10, AURKB, BAZ2A, BCAR3, BHLHE40, BRCA2, CACYBP, CADM1, CALM1, CALM2, CAMK1D, CAMK2G, CAP1, CAPN1, CBR1, CBX5, CCDC167,
CCDC88A, CCND3, CCNL1, CCT2, CD151, CD2AP, CD44, CD63, CDC123, CDC42SE2, CDV3, CEBPZ, CENATAC, CENPB, CENPF, CENPP, CHCHD3, CHD1, CHD3, CHORDC1, CHPT1, CLDN1, CLOCK, CLSTN1, CMIP,
CNOT10, CNTLN, COG5, COMMD4, CORO1B, CORO7-PAM16, COX6B1, COX6C, CPSF1, CRKL, CUL4A, CUX1, CYB5R3, CYBA, CYBC1, CYP20A1, DAG1, DDI2, DDX10, DDX49, DEF8, DENND5A, DENND5B, DEPDC5, DFFA,
DHX15, DHX36, DNAJA1, DST, DTX2, DUSP4, DYNC1LI1, ECH1, EGFR, EIF2A, EIF4E, EIF5AL1, EIF6, ELF3, ELMOD3, ELOVL1, ENO1, ENOSF1, ENOX2, EPHA2, EVI5, FADS2, FAM107B, FAM168A, FAM222B,
FANCL, FARSB, FBL, FBXL17, FBXO17, FBXW2, FDPS, FGD6, FGFR1, FIGN, FKBP4, FLNA, FMNL2, FOSL2, FRMD5, FRMD8, FRS2, GALM, GALNT1, GALNT2, GATAD2B, GCLM, GCNT2, GINS4, GIPC1,
GLIS3, GLRX, GLS2, GOLM2, GOLPH3, GOLT1A, GPAT3, GPATCH2, GPHN, GPR39, GPRC5A, GRAMD1B, GRB14, GRWD1, GSPT1, GSTO1, GTF2IRD1, HDAC4, HDAC9, HIF1A, HIPK2, HJURP, HNRNPD, HSD17B4, HSP90AA1,
HSPH1, IARS2, IBTK, IGFBP4, IKBIP, ILF3, INVS, IPO7, IQSEC2, IRS2, ITFG1, ITGB5, JMJD8, KCTD2, KCTD20, KHDC4, KHSRP, KIAA0319L, KIF2A, KIF3C, KIFAP3, KIFBP, KIFC3, KLF3, KPNA1,
KPNA2, KPNB1, KRIT1, KRT18, KRT8, KTN1, KYNU, LAPTM4B, LARP1, LASP1, LDHB, LDLR, LIMS1, LITAF, LMAN2, LMNA, LRCH1, LRIF1, LRSAM1, MACF1, MACROD2, MADD, MALT1, MAML2, MAP3K14,
MAPK8, MAPK9, MBNL1, MCM6, MCM7, MFSD12, MGST3, MINDY2, MINK1, MLLT3, MMS22L, MPG, MPRIP, MRPL41, MRPS15, MRPS34, MSH6, MTREX, MTX2, MUSK, MYH14, MYO1B, MYO1E, MYO9A, MYRF,
MYT1, MZT2B, NAA25, NCOA2, NDC1, NDUFAF6, NF2, NFE2L1, NIBAN2, NINJ1, NIPSNAP1, NLN, NMRAL1, NMT1, NOLC1, NONO, NOP56, NR2F6, NRCAM, NSRP1, NUDT5, NUMB, NUP62, OAS1, ORC4,
OS9, OSBPL10, OST4, P4HB, PAFAH1B1, PAQR5, PARN, PAXIP1, PCBD1, PCBP2, PCSK5, PCYOX1, PDE4B, PDE4D, PDE7B, PDSS2, PDZD8, PEDS1, PFN1, PGAP4, PGPEP1, PHF20, PHF3, PHGDH, PI4KA,
PIGL, PITPNB, PKM, PLD3, PLEC, PLEKHH2, PLIN4, PLOD3, PLPP2, PNKD, PNPLA2, POLR1A, POLR2I, PON2, PPIA, PPP1R12A, PPP2R5E, PPP6R2, PRDX1, PRICKLE2, PRKAA1, PRKAR1A, PRKDC, PROC, PRPF6,
PRPSAP1, PRR14L, PRRC2C, PSMA5, PSMD4, PSPH, PTMS, PTPN3, PTPRJ, PUM1, PUM3, PWP1, PWWP2A, QTMAN, RAB8A, RAD51B, RALGAPA2, RBM10, RBM26, RBM39, RBM47, RDH10, RDH11, REEP3, RFC2,
RFWD3, RFX3, RNF121, RPL35, RPL36A, RPL37A, RPS21, RPS6KA3, RSBN1L, RTF1, RTN4, RTN4RL2, S100A10, S100A4, SCAMP3, SCARB1, SEL1L, SEPTIN6, SERINC3, SERTAD2, SETD2, SETD5, SETDB1, SF3B2, SIPA1L3,
SKP1, SLC1A5, SLC2A1, SLC31A1, SLC35F3, SLC38A1, SLC39A6, SLC47A1, SLC4A7, SLC52A2, SLC75A1, SLC7A5, SLK, SMAD3, SMARCC1, SMARCD2, SMC6, SMG6, SMG7, SMG9, SNAPC1, SNF8, SNRPB, SNX6, SPNS1,
SPPL3, SPTAN1, SQLE, SRBD1, SRP72, SRPK2, SRSF1, SRSF11, SRSF4, SSH2, ST7L, STK35, SUPT20H, SUZ12, SYNGAP1, SYNRG, TAF1, TAF3, TANC2, TANGO6, TASOR, TENM3, TK1, TMEM135, TNKS2,
TOB1, TOP2A, TOPBP1, TPI1, TPM4, TRA2B, TRAK1, TRAPPC8, TRIM4, TRRAP, TSPAN4, TUBD1, UACA, UBA1, UBA2, UBB, UBE2E1, UBE2R2, UBL4A, UBTF, UGDH, UNC5D, USP39, USP49, USP6NL,
UTP20, VCP, VMP1, VPS35L, VPS72, WDFY3, WDHD1, WDR7, WIPF2, WWTR1, XPO6, XRCC6, YIF1B, YME1L1, YWHAB, YY1, ZBTB38, ZFAND4, ZFR, ZMYM2, ZNF121, ZNF331, ZNF45, ZNF644, ZSWIM6

Down-regulated or lower (500):
ABCC4 ABHD18 ABL2 ABR ACACA ACAP2 ACBD3 ACTN1 ADD3 ADGRG6 AFF4 AGFG1 AGR2 AHNAK2 AK3 AKAP10 AKAP12 AKAP13 ALPK2 ANKIB1 ANXA4 AP3B1 APPBP2 APPL2 ARFGEF1
ARHGAP26 ARHGDIA ARHGEF11 ARHGEF28 ARID1B ASPH ATAD2 ATOSA ATP2B1 ATRX ATXN1 ATXN2 ATXN3 AVL9 BAZ1B BCAS3 BCL2L1 BIRC6 BLTP3B BMPR1B BMPR2 BPTF BRAF BRWD1 BTBD7
BTBD9 BZW1 C1RL C5 CA12 CACNA1D CACNA2D1 CADPS2 CALU CAMK2D CAMK2N1 CAMSAP2 CANX CAPNS1 CASTOR2 CCDC57 CCNT1 CCT4 CDC42BPA CDC42BPB CDC50A CDK6 CDYL CEACAM6 CEMIP2
CEP95 CHD7 CKAP5 CLMN CMC1 CNKSR3 CNOT4 CNTN1 CNTNAP3B COP1 COX4I1 CP CPT1A CREBBP CREM CSNK2A2 CST1 CST3 CSTPP1 CTBP2 CTCF CTNNA1 CTPS2 CYP24A1 CYRIB
DAPK1 DDX17 DDX46 DDX5 DENND4A DIAPH2 DICER1 DIS3L2 DLG1 DNAJB6 DNM1 DOCK5 DSPP DYNC1H1 EBF1 ECPAS EEF2 EGLN1 EHBP1 EIF2AK4 EIF2S3 EIF3A EIF3K EIF4A3 EIF4G2
EIF4G3 ELF2 ELOF1 ELP4 EML4 EMP2 ENSA ENTPD4 EPS8 ERBIN ERC1 ERC2 ESYT2 EXOC6 EXOC6B EXT1 EYA4 FAF2 FBXL5 FGB FGG FHIT FILIP1 FN1 FNDC3B
FOSL1 FOXJ3 FOXN2 FOXP1 FTL G3BP1 GABRB3 GBE1 GEN1 GFPT1 GLYR1 GMDS GNAQ GNB1 GNPDA1 GOLGA4 GOLGB1 GPCPD1 GRAMD1A GRB2 GSR HDAC8 HDGFL3 HDLBP HEATR1
HECTD4 HERC1 HERC4 HINT1 HIP1 HM13 HNRNPM HOMER2 HORMAD1 HP1BP3 HPCAL1 HSPA9 HSPD1 IARS1 ICE2 IDH1 IGBP1 IGF1R IGF2R IGFBP3 IL1R1 IL6ST IMMP2L IPPK ITCH
ITGB1 ITSN1 KANSL1 KCMF1 KCNJ14 KCNT2 KDELR1 KDM1A KDM2A KDM3B KDM5B KIDINS220 KIF3B KIRREL3 KLHL5 KMT2E KNOP1 LAMB1 LAMC1 LARP1B LARP4B LDLRAD3 LGR4 LIMD1 LPGAT1
LPP LSM14A LUC7L LUC7L3 MAP1B MAP3K10 MAP3K20 MAP4K3 MAPK6 MARCHF6 MCM8 MCU MED13L MED29 MEF2A MEIS2 MELTF METTL15 MICAL3 MIPOL1 MISP MLPH MON2 MORF4L1 MORF4L2
MPZL1 MRPL13 MRPS27 MRTO4 MSI2 MSN MTCL1 MTMR12 MTRFR MTUS1 MUC5AC MUC5B MYADM MYO18A NAA38 NAMPT NBEA NEDD4 NEO1 NFAT5 NFATC3 NFIA NFX1 NIN NIPBL
NOP2 NPAS2 NUP210 OGA OPA3 OPHN1 OSBP OSBPL8 PACS1 PAK4 PALLD PAPPA PARD3 PARP4 PARP6 PATJ PBRM1 PCDH9 PCED1B PCNX2 PCSK6 PDCD6IP PDE10A PDE1C PDE8A
PDE8B PDLIM5 PDS5A PHACTR2 PHKB PICALM PITPNC1 PKP4 PLCH1 PLEKHA7 PLEKHM2 PMEPA1 PNKP PNPT1 POTEF POU2F1 PPIB PPIG PPP1R12B PPP1R9A PPP2R2A PPP2R5C PPP3CA PPP4R1 PREPL
PRKAR1B PRKD2 PRPF40B PRRC2B PSD3 PSIP1 PTBP1 PTGR1 PTK2 PTPN9 PTPRA PTPRM PUM2 QSER1 RAB10 RAB1A RAB3GAP2 RAB6A RAB7A RABGAP1L RACK1 RAI14 RAP1GAP2 RASA2 RBFOX2
RBM25 RBM33 RBM6 RDX RERE RETREG3 RHPN2 RIC1 RIN2 RNASE12 RNF145 RNF19A RNF213 RNF43 ROBO1 RORA RPL19 RPL27 RPL29 RPL6 RPL8 RPLP0 RPN2 RPRD2 RPS11
RPS12 RPS14 RPS16 RPS18 RPS29 RPS5 RPS6 RPS8 RPS9 RPSA RREB1 RSL24D1 SAMD8 SART3 SBF2 SCAMP2 SCARA5 SEC11A SEC22C SEC31A SEPTIN9 SESTD1 SF3B3 SFMBT2 SH3KBP1
SH3PXD2A SHTN1 SKIL SLC12A2 SLC16A4 SLC20A2 SLC23A1 SLC25A2 SLC25A37 SLC2A13 SLC2A3 SLC35D2 SLC39A14 SLCO3A1 SMAD2 SMAP1 SMC3 SMIM44 SNAP25 SNRNP200 SNX14 SOS2 SPIRE1 SPRED2 SPTBN1
SRGAP1 SRRM2 ST3GAL3 STK24 STK38 STX1A STYXL1 SUCLG2 SUMF1 TAF15 TANK TAOK3 TBC1D8 TBCE TBL1X TECPR2 TENT2 TFPI TGFBI THRAP3 THSD4 THSD7A TMED10 TMEM230 TMEM245
TMOD3 TNFRSF10B TOM1L2 TPM1 TPR TPX2 TRA2A TRAM1 TRAPPC9 TRIM27 TRIM37 TRIM66 TRIO TRPM7 TSEN2 TSG101 TTC28 TTLL10 TXNRD1 UBAP2 UBE2D3 UBE3C UBE4B UBN2 UBR5
USP24 USP3 USP34 USP8 VCL VPS51 VRK3 WDPCP WDR70 WNK1 WTAP WWC1 WWOX WWP2 XPO1 YARS1 ZBTB20 ZBTB4 ZC3HAV1 ZFAND3 ZMIZ1 ZMYND8 ZNF207 ZNF652 ZNRF3
